Olanzapine_LS 180
Homo sapiens, Harmonizome dataset Tahoe Therapeutics Tahoe 100M Perturbation Atlas

Olanzapine perturbation in LS 180 cell line (Tahoe Therapeutics)

Set type: drug perturbation
Association: gene-drug perturbation associations by differential expression of gene following drug perturbation
Measurement: gene expression by RNA-seq

Increased expression (100):
CEMIP VCL LAMA4 EXT1 AREG MYH9 MACF1 FAT1 MYO1E NFAT5 ITPRID2 PDLIM5 ACTN4 SPTAN1 KRT18 GAREM1 NDRG1 CTNND1 TBC1D8 KLF5 LGR4 AKAP13 TUFT1 ATP2B1 HIVEP2
TNFRSF21 KLF6 LOC102724023 SPTBN1 SHB SOX9 NCEH1 FLNA PPP3CA EGFR MUC13 SMAD3 MYO5B SIPA1L2 PLEC CLDN4 MCL1 MBNL1 GADD45A CYP3A5 JARID2 MARCHF3 LMO7 QSOX1 ITGA2
LURAP1L ARHGAP42 TCF7L2 PDE10A NR4A1 ASPH CTNNB1 MPRIP ADARB1 SEPTIN9 CEMIP2 CRIM1 EPS8 ARHGAP26 DUSP16 INTS6 ERRFI1 MDM2 PLAUR MICAL2 ADGRV1 MYH14 TANC1 HSPA5 PRG2
FOS CAPRIN2 WWOX HBEGF TOM1L2 VDR ARGLU1 OGDH SMAD2 WDR1 SLC2A1 CDPF1 TRIM2 IER2 LRCH1 TRA2B FZR1 NEDD4L APLP2 STK38L DUSP4 NRXN3 CATSPERB GAK LIPH

Decreased expression (100):
GAPDH, NPSR1, PTMA, MUC6, TMSB10, RPS6, NALF1, ANXA2, ATP1B1, MUC5AC, RPL35A, ALCAM, S100A6, PABPC1, ACTG1, HSPD1, ITGA6, AGAP1, GREB1L, P4HA1, AHNAK, CALB1, RPS8, BCAT1, POTEF,
RPL34, GPHN, RPS23, RPLP0, RPLP1, GRIN2B, SBF2, KIF5B, ESYT2, RPS21, SLC7A11, ENO1, ERC2, PATJ, RNF217, EPCAM, GCC2, DEK, LOC112694756, RPL8, PDIA3, NFIA, MAP4, ANTXR2, RPS13,
RPS27A, GOLGA4, FLNB, GBE1, EHBP1, LDHA, PKM, RBPJ, PPARG, HSP90AB1, CENPF, P4HB, RPL32, APBB2, AKAP9, HMGB1, RPS25, AGR2, ATP5F1B, S100A10, KRT8, LRRFIP1, SERBP1, MLEC, BACE2,
TPM4, PNISR, SMARCC1, WDR45B, ERO1A, LMNA, PTPRR, FAF1, SLC35F3, PPP2R2A, DLG1, ARFGEF3, HSP90B1, TAX1BP1, RTN4, PTK2, KTN1, ASH1L, TFF1, FNBP1L, RPL5, SRPK1, MTDH, ROCK2, EZR
